Gene list: CPC008 VCAP 6H-kuc104487 kuc104487n-10.0
Species: Homo sapiens
Database: Enrichr library LINCS L1000 Chem Pert
Set type: genes differentially expressed after treatment with a drug or compound
Resource: https://clue.io/

Up-regulated or higher (8):
- ADCY9 (adenylate cyclase 9)
- RAB27A (RAB27A, member RAS oncogene family)
- BRCA2 (BRCA2 DNA repair associated)
- APOC4 (apolipoprotein C4)
- CHRNA6 (cholinergic receptor nicotinic alpha 6 subunit)
- APRT (adenine phosphoribosyltransferase)
- APOD (apolipoprotein D)
- ALDOB (aldolase, fructose-bisphosphate B)

Down-regulated or lower (11):
- CRK (CRK proto-oncogene, adaptor protein)
- DCSTAMP (dendrocyte expressed seven transmembrane protein)
- GJB3 (gap junction protein beta 3)
- IFI44L (interferon induced protein 44 like)
- NRIP3 (nuclear receptor interacting protein 3)
- RADX (RPA1 related single stranded DNA binding protein, X-linked)
- SLC25A4 (solute carrier family 25 member 4)
- TAPBPL (TAP binding protein like)
- TBC1D1 (TBC1 domain family member 1)
- XK (X-linked Kx blood group antigen, Kell and VPS13A binding protein)
- ZNF10 (zinc finger protein 10)
